Organism: Homo sapiens
Source: Enrichr library RNAseq Automatic GEO Signatures Human
Set type: genes differentially expressed between conditions of a GEO RNA-seq study

Up-regulated or higher (250):
AKAP12, TRPS1, SH3TC1, TNFSF15, PKD1, ZNF185, MAP1LC3B, SLC6A9, FOXO3, UNC5B, KRT20, TRIM56, ROCK1P1, NHSL1, BACH1, SLC7A11, ATF4, ISG20, OGT, LARP6, KRT18, TMTC2, IFI27, PLEKHG1, MTHFD2,
PMAIP1, SCEL, SESN2, ETV5, KNDC1, TGM2, SH2B3, RNF213, TUBE1, MYO1C, HSPA5, COL17A1, ADM2, FTL, ASS1, TM4SF4, DTL, SH3BP2, SNCG, GFPT1, AARS1, NNMT, STEAP2, GRB10, ZNFX1,
FLNA, ANXA13, S100P, SLC38A2, FGF19, HELZ2, SERPINA3, CREB5, KLF10, LRRC59, NTSR1, ELF1, RP11-1212A22.4, ASNS, HSPA9, ARRDC4, TRIB1, NFKBIL1, FNDC3B, OAS3, NIBAN1, MAPRE3, PARP14, IFRD1, MYO15B,
IFIT2, TRNP1, PPP1R15A, MLPH, FAM107B, H1-0, RCN1, TAP2, SLC9A1, DBN1, VMP1, AREG, KRT80, PHLDA1, LAMB3, CDC6, EZR, EIF5, CBX4, IFNGR1, KLK10, C6orf132, NCOA7, TARS1, TNFRSF10B,
RIOK3, JDP2, BRPF3, PHYKPL, PHGDH, LCN2, MCL1, RNF187, RBMS2, MT-ND2, GCC1, TNFRSF21, EHD2, NFIL3, SDC4, NQO1, AJUBA, TRIB3, JUN, DUSP1, LRATD2, SEZ6L2, ERRFI1, SLC7A5, FHL2,
TIMP2, CEBPB, EMP1, SHMT2, AMIGO2, KRT8, IDS, RHOB, ALDH3B1, MAT2A, BLTP3A, SPIRE1, JAG1, JOSD1, DUSP6, BIRC3, PCDH1, HIVEP2, ADAM19, TXNIP, OPLAH, ZCCHC8, UNC13D, FBXO32, ERN1,
RBCK1, TIPARP, TMC4, CALB2, SMPD3, ZFAND5, PABPC1L, XBP1, HLA-A, LPIN2, SMAD3, KLK6, GARS1, MBNL2, MT-CYB, SAMD9, SARS1, FTH1, EREG, ADGRF1, VLDLR, MT-ND1, SLC3A2, FUT1, CD55,
MYOF, SNHG32, ANO1, CMTR2, PCK2, VEGFA, XPOT, HSPA13, DCBLD2, ARHGEF2, RNF41, WAC, PRSS1, PVR, TNFRSF12A, PADI2, PXDC1, CHAC1, HBEGF, RND3, PPP1R15B, HERPUD1, HKDC1, IL20RB, SDCBP2,
LAMC2, DDIT4, TSC22D3, STRA6, AMOTL2, APOL6, ATF3, CARS1, ECE1, SQSTM1, LAD1, EPAS1, DDIT3, EGR1, ZNF609, GRPEL2, CXCL8, KRT19, NFKBIZ, CYP1B1, IARS1, ZNF217, CDKN1A, CAPG, SIAH2,
AHNAK2, NEBL, EPS8L1, GTPBP2, GDF15, PADI1, SEMA3B, ITGA3, RP11-278L15.6, CEBPG, RETSAT, TRIM25, CLGN, IRF9, ATP2C2, B2M, G0S2, WARS1, ANXA1, TES, PLK2, SULT2B1, SNX18, COPG1, BTG1

Down-regulated or lower (250):
ABCC4, ABHD14A-ACY1, AC068279.3, AC112229.1, ACACA, ACAT2, ACSL1, ACSL4, ACTB, ADAMTS6, ALDOA, ANLN, AQP3, ARFGEF1, ARHGAP11A, ARHGAP11B, ASPM, ATF5, ATOH1, ATOH8, ATP5MC1, ATP5MC3, B3GALT5, BTG2, BUB1,
BUB1B, C3orf52, CAPN15, CCDC150, CCNA2, CCNF, CCNG1, CCNG2, CD24, CD44, CDCA8, CDK1, CENPE, CENPF, CENPI, CEP152, CEP192, CFL1, CHST3, CIT, CLDN2, CORO7-PAM16, COX7B, CPAP, CRACD,
CRYZ, CSPG4, CYP51A1, DBF4, DBI, DDAH1, DGKH, DHCR7, DHFR, DHX15, DHX29, DLGAP5, DLL4, DPYSL2, EBP, ECT2, EID1, EIF5A, ENO1, ESPL1, FASN, FBXO41, FCGBP, FDPS, FERMT1,
FGF9, FGFR4, GABRP, GALNT4, GDA, GJB1, GLB1L2, GLUL, GNE, GPI, GPRIN3, H1-5, H2BC14, H2BC18, H3C13, H3C2, H4C13, H4C4, HES6, HMCN1, HMGB1, HMGB2, HMGCS2, HNF4A, HNRNPA2B1,
HOXA13, HOXB3, HOXB6, HOXB8, HPRT1, HSBP1, HSP90AA1, HSP90AB1, HSPD1, HSPE1, HSPG2, ID2, IDH2, IDI1, IGFBP2, IHH, INCENP, INSIG1, IQGAP3, ITGA1, ITPR2, KCNE3, KIF11, KIF18B, KIF20B,
KIF3C, KNL1, KPNA2, LBR, LDHA, LDHB, LFNG, LGR5, LPCAT4, LRP8, LRRC37A4P, LSS, LYZ, MAOA, MDC1, METAP2, MGST1, MIS18BP1, MKI67, MRPL13, MRPL16, MRPL42, MT1E, MTR, MUC2,
MVK, MXD4, MYB, MYC, MYORG, NAT10, NCAPD2, NCAPG, NDUFS5, NEB, NECTIN1, NEURL1, NME1, NOTCH1, NOX1, NUP107, OR2A20P, OR51E1, PDIA3, PDIA4, PET100, PIF1, PIGN, PIGU, PKM,
POGLUT2P1, POLQ, POLR2L, PPIA, PRDX1, PRDX3, PRKDC, PRLR, PROM1, PRPS2, PSMD1, PSRC1, PTMA, PTPRO, RASL11A, RBL2, RBMX, REG4, RFX5, RGPD5, RP11-124L9.2, RP11-1264N5.1, RP11-423H2.1, RP11-568K15.1, RP11-673C5.1,
RPIA, RRM1, S100A10, S100A4, SCD, SERPINA1, SERPINA6, SLC12A2, SLC14A1, SLC25A1, SLC38A11, SLC6A6, SMS, SNRNP25, SNRPF, SNRPG, SORD, SPC24, SQLE, SREBF1, SRSF1, SRSF3, ST3GAL2, SYNE2, TFRC,
THRAP3, TICRR, TMEM168, TNS1, TNS4, TOP2A, TOP2B, TP53INP1, TPI1, TPM1, TRIP13, TSPAN8, TSPYL1, TTF2, TTK, TUBB, TXN, VCL, VPS13A, WNK4, YBX1, YWHAQ, ZDHHC8BP, ZFP36L2, ZNF440

Set: Ht-29 Colorectal Nucleatum Treatment GSE90944 1
Study: GSE90944
